Organism: Homo sapiens
Source: Enrichr library HDSigDB Human 2021
Set type: gene signatures collected for Huntington's disease research
Resource: https://www.hdinhd.org/

Genes (637):
ABAT, ABCG8, ACOT7, ACOT9, ACSL6, ACSS1, ACTC1, ADAMTS2, ADAMTS20, ADAMTSL5, ADARB1, ADGRE1, AFF4, AHNAK, AIMP2, AKAP6, AKR1A1, AKT2, ALDH1L2, ALPK3, AMD1, AMHR2, ANG, ANKRD1, ANKRD40,
AOC2, AOPEP, APBB1, APCDD1, APIP, APOE, ARFGAP2, ARHGAP24, ARHGAP30, ARHGAP44, ARHGEF10L, ARL3, ASB12, ASH2L, ASPH, ATF3, ATP1B4, ATP2B4, ATP6V1A, ATP9A, B2M, B3GAT1, BARD1, BBC3, BDH2,
BET1, BEX4, BHLHE22, BIN1, BIRC5, BMPER, BRCC3, BTBD9, C1GALT1C1, C1QA, C1QTNF1, C2, C2CD2, C4A, C4B, C4B_2, CA14, CACNG1, CALM2, CALM3, CAMK2D, CAPRIN1, CARNMT1, CASP1, CASQ1,
CASR, CATSPER2, CCDC136, CCL21, CCL25, CCL4, CCL4L1, CCL4L2, CCL8, CCNDBP1, CCNE2, CD177, CD1D, CD209, CD300LD, CD300LF, CD68, CD74, CD83, CD84, CDC42EP5, CDKN1A, CDNF, CEACAM16, CEACAM21,
CELF2, CERT1, CHEK2, CHRNB1, CHST3, CIB2, CIMAP3, CIPC, CLCN1, CLEC10A, CLEC6A, CLK2, CMTM4, CNMD, CNTNAP2, CNTNAP4, COASY, COBL, COL6A2, COPG1, CORO2A, COTL1, COX11, COX7B2, CPNE2,
CRCP, CRIP3, CSF1, CSNK1D, CSPP1, CSRP3, CSTF3, CTNNA3, CTNNBL1, CTSB, CTSC, CTSK, CTSS, CUTALP, CXADR, CYP4F3, DAGLA, DCUN1D2, DDIT3, DEFB123, DENR, DGKH, DHDH, DHRS9, DICER1,
DLAT, DLEC1, DLGAP4, DMRTC1, DMRTC1B, DNAI1, DNAJA4, DNAJB2, DNASE1L1, DOCK3, DOK5, DOLPP1, DPT, DRAM1, DRAM2, DUSP11, DUT, DZIP1, ELMO3, ELOVL1, EMB, EMILIN2, ENOX2, ERF, ETHE1,
F2RL3, FAM171B, FAM184B, FAM204A, FAM53B, FAM78A, FARP1, FBL, FBP2, FBRSL1, FBXL5, FBXO31, FBXO34, FCGR2A, FCGR2B, FCGR2C, FCGR3A, FCGR3B, FGF10, FHL1, FHOD1, FRAT1, FRAT2, FUNDC1, FXYD2,
FZD5, G6PC2, GABRD, GBP4, GBP7, GCNT2, GDAP1, GDNF, GHR, GJD4, GLB1, GLDN, GMFG, GOLGA3, GOLT1A, GOPC, GORASP1, GPNMB, GPX3, GRAMD2B, GRK2, GRN, GSTP1, GTF2IRD1, H2AC4,
H2AC7, H2AC8, H3C13, H3C14, H3C15, HAGH, HAL, HCFC1R1, HDGF, HELB, HEXB, HFE, HHIPL1, HID1, HIPK3, HLA-DMA, HLA-DQB1, HLA-DQB2, HLX, HNRNPA1, HNRNPA1L2, HNRNPA1L3, HNRNPH1, HNRNPL, HNRNPLL,
HNRNPUL1, HSDL1, HSPA2, HSPB1, HSPB7, ICMT, IDH3A, IFI27, IFI27L1, IFI27L2, IFIT2, IFIT3, IFNGR2, IGFBP5, IL23R, IL33, IL4I1, INPP5F, INPPL1, IRF3, IRF5, IRF8, IRGC, ITGA5, KCNAB1,
KCNAB2, KCNC1, KCNIP1, KCNIP2, KCNK13, KCNK15, KCNK2, KCP, KHK, KIF1B, KIF2A, KLF5, KLHL30, KLHL8, KLK1, KLRC4-KLRK1, KLRK1, LANCL1, LAPTM5, LEPROTL1, LGALS3, LGALS3BP, LGALS9, LGALS9B, LGALS9C,
LIN7C, LMCD1, LMNB1, LRP11, LRRC20, LSG1, LSP1, LTA4H, LTBP4, LY9, LYZ, MAN2B1, MAP3K7CL, MAPDA, MAU2, MB, MBP, MEAK7, MED12, MED19, MEGF10, METTL1, METTL21EP, MFGE8, MFNG,
MFSD1, MIDN, MKNK2, MLLT3, MMD, MMP10, MMP14, MMP28, MMP3, MORN2, MREG, MRPS34, MS4A6A, MS4A6E, MS4A7, MT3, MTA3, MTAP, MUSTN1, MYBL2, MYBPC1, MYH1, MYO1F, NAP1L1, NAPB,
NCAM1, NCF4, NCKAP1L, NDUFB11, NDUFB4, NECTIN3, NFATC2, NGFR, NIT2, NLRC3, NRAP, NRSN1, NSMCE2, NSUN5, NSUN5P2, NT5C3A, NT5E, NTRK2, NUCLEOLIN, NUDT16, NUDT5, NUDT6, NUS1, NUSAP1, NXN,
OASL2P, OCIAD2, ODF2, OGN, OLFM1, OR2F1, OR2F2, OR2I1, OR4C6, OR8D4, OSBPL10, OSBPL3, OSGIN1, OTUB2, OTUD7B, P2RY6, PACRG, PACSIN3, PANK2, PANX1, PARD6G, PCDHB5, PCLO, PCNX1, PDLIM2,
PDLIM3, PDXDC1, PDXDC2P, PEAR1, PEMT, PEX13, PHEX, PHKA1, PHLDA3, PI16, PIGO, PIGQ, PKDCC, PKIG, PLA2G12A, PLAAT1, PLAC8, PLCD4, PLCG2, PLD4, PLEK, PLEKHA2, PLEKHB1, PLEKHF2, PLP2,
PNCK, POLA2, POLK, POLR2C, POP7, POPDC3, PORCN, POU4F1, PPARGC1B, PPIC, PPP2R5C, PRDM7, PRDM9, PRKAB2, PRKCI, PRKCZ, PRKN, PRL, PRRC1, PTHLH, PTPN6, PTPRD, PTPRO, PTX3, RAB10,
RAB32, RAB6A, RAB6C, RAB6D, RAD52, RALA, RAMP3, RARS2, RASL11B, RBM47, REEP5, REEP6, RENBP, RETREG1, RGCC, RGS10, RHBDD1, RHOBTB2, RIIAD1, RIPK2, RMP64, RNF11, RNMT, ROM1, RPL21,
RPS6KA3, RSPH1, S100A4, SARS1, SART1, SAT1, SAT2, SBF1, SCARA5, SCN4B, SCNM1, SCRIB, SCTR, SCUBE2, SDCBP, SEC22C, SELENBP1, SELENOP, SEMA3F, SEMA6B, SEPTIN6, SERHL, SERHL2, SERINC2, SERPINB1,
SERPING1, SESN2, SFT2D2, SGPL1, SH3PXD2B, SH3RF2, SHISA4, SHISA5, SIGLEC1, SIGLEC24P, SIGLECL1, SIRPA, SIRPB1, SIRPG, SLAMF9, SLC1A1, SLC1A3, SLC25A33, SLC25A44, SLC2A6, SLC37A4, SLC39A12, SLC40A1, SLC45A3, SLC47A1,
SLC47A2, SLC60A2, SLCO2B1, SLN, SLU7, SMC3, SMTNL1, SMYD2, SMYD3, SNX13, SORT1, SPAG11A, SPAG11B, SPSB1, SPSB2, SRPRA, ST3GAL5, ST6GALNAC4, STAB1, STK32B, STRN4, STXBP4, STYX, SUN2, SUN5,
SUPT6H, SYNCRIP, TAAR4P, TAC3, TADA3, TBC1D1, TBC1D16, TBC1D31, TCEAL3, TCEAL5, TCEAL8, TEAD4, TFDP2, TG, TGFB3, TGFBR1, TIAM1, TIAM2, TIMM9, TJAP1, TK1, TLE1, TMA7, TMA7B, TMEM106C,
TMEM131, TMEM143, TMEM161A, TMEM209, TMEM53, TMEM62, TMEM9, TNFAIP2, TNFRSF12A, TNIP1, TPPP3, TRAF3, TRAM2, TRAPPC14, TRAPPC5, TREM2, TRIT1, TRPV2, TSPAN17, TSR2, TST, TUBA4A, TUBB6, TWIST1, UAP1L1,
UBE2L6, UBE4B, UBQLN1, UBTD2, UCK2, UEVLD, UGGT1, USH1C, USP18, USP28, USP41P, UTP6, UVRAG, VAMP1, VAV1, VCAM1, VGLL2, VIPR2, VKORC1L1, VLDLR, VPS37B, VPS45, WARS1, WBP1, WDR70,
WHR1, WNT4, XIRP1, XRCC2, YIPF6, ZBTB38, ZDHHC3, ZFP36L2, ZKSCAN2, ZNF106, ZNF467, ZZZ3

Gene set: Expression In HSALR 20B Myotonic Dystrophy Mice Treated With ASO 445236 Vs Untreated HSALR 20B Mice GSE38962
Study: GSE38962
